Set: Mural Cell-Enriched Genes PMID25700174
Species: Homo sapiens
Database: Enrichr library HDSigDB Human 2021
Study: PMID:25700174
Set type: gene signatures collected for Huntington's disease research
Resource: https://www.hdinhd.org/

Genes (143):
- LGALS8 (galectin 8)
- GUCY1B1 (guanylate cyclase 1 soluble subunit beta 1)
- HSPB2 (heat shock protein family B (small) member 2)
- ZC2HC1A (zinc finger C2HC-type containing 1A)
- ROCK1 (Rho associated coiled-coil containing protein kinase 1)
- WNT5B (Wnt family member 5B)
- FILIP1L (filamin A interacting protein 1 like)
- EPHX3 (epoxide hydrolase 3)
- NEXN (nexilin F-actin binding protein)
- SGCA (sarcoglycan alpha)
- MELK (maternal embryonic leucine zipper kinase)
- SLC19A1 (solute carrier family 19 member 1)
- EIF4E3 (eukaryotic translation initiation factor 4E family member 3)
- POLM (DNA polymerase mu)
- MYOCD (myocardin)
- MOXD1 (monooxygenase DBH like 1)
- PTGES3L (prostaglandin E synthase 3 like)
- PEAK1 (pseudopodium enriched atypical kinase 1)
- ADAMTSL1 (ADAMTS like 1)
- WHRN (whirlin)
- RASL12 (RAS like family 12)
- ACTA2 (actin alpha 2, smooth muscle)
- PPP1R12A (protein phosphatase 1 regulatory subunit 12A)
- PLA2R1 (phospholipase A2 receptor 1)
- ARID3B (AT-rich interaction domain 3B)
- KIRREL1 (kirre like nephrin family adhesion molecule 1)
- MND1 (meiotic nuclear divisions 1)
- COG7 (component of oligomeric golgi complex 7)
- PDLIM1 (PDZ and LIM domain 1)
- PASK (PAS domain containing serine/threonine kinase)
- C1S (complement C1s)
- TSHR (thyroid stimulating hormone receptor)
- SAMD11 (sterile alpha motif domain containing 11)
- ANO1 (anoctamin 1)
- ARGLU1 (arginine and glutamate rich 1)
- RCN3 (reticulocalbin 3)
- ITGA10 (integrin subunit alpha 10)
- AIRN (antisense of IGF2R non-protein coding RNA)
- PLN (phospholamban)
- CTNNA3 (catenin alpha 3)
- SH3BGR (SH3 domain binding glutamate rich protein)
- TRAF3IP2 (TRAF3 interacting protein 2)
- TPM1 (tropomyosin 1)
- PDE3A (phosphodiesterase 3A)
- C1R (complement C1r)
- PDLIM3 (PDZ and LIM domain 3)
- MARVELD1 (MARVEL domain containing 1)
- OR51E2 (olfactory receptor family 51 subfamily E member 2)
- OBSCN (obscurin, cytoskeletal calmodulin and titin-interacting RhoGEF)
- PGF (placental growth factor)
- PHTF2 (putative homeodomain transcription factor 2)
- PROX2 (prospero homeobox 2)
- TPM2 (tropomyosin 2)
- PLCE1 (phospholipase C epsilon 1)
- ARHGAP10 (Rho GTPase activating protein 10)
- FRK (fyn related Src family tyrosine kinase)
- TNXB (tenascin XB)
- ADAMTS8 (ADAM metallopeptidase with thrombospondin type 1 motif 8)
- TGFB3 (transforming growth factor beta 3)
- ADAMTS16 (ADAM metallopeptidase with thrombospondin type 1 motif 16)
- UBA2 (ubiquitin like modifier activating enzyme 2)
- SLMAP (sarcolemma associated protein)
- MYLK (myosin light chain kinase)
- SUSD2 (sushi domain containing 2)
- DES (desmin)
- WTIP (WT1 interacting protein)
- FOXS1 (forkhead box S1)
- TAGLN (transgelin)
- CAPN15 (calpain 15)
- GPR20 (G protein-coupled receptor 20)
- MYH11 (myosin heavy chain 11)
- RCCD1 (RCC1 domain containing 1)
- FGL2 (fibrinogen like 2)
- TGFB1I1 (transforming growth factor beta 1 induced transcript 1)
- TNXA (tenascin XA (pseudogene))
- BEND3 (BEN domain containing 3)
- SAPCD2 (suppressor APC domain containing 2)
- CNN1 (calponin 1)
- PALLD (palladin, cytoskeletal associated protein)
- MYL9 (myosin light chain 9)
- ADCY6 (adenylate cyclase 6)
- VSTM4 (V-set and transmembrane domain containing 4)
- SMAD6 (SMAD family member 6)
- IL34 (interleukin 34)
- LINGO4 (leucine rich repeat and Ig domain containing 4)
- PLEC (plectin)
- LMOD1 (leiomodin 1)
- FLNA (filamin A)
- CRIP1 (cysteine rich protein 1)
- MPRIP (myosin phosphatase Rho interacting protein)
- CRTC3 (CREB regulated transcription coactivator 3)
- KCTD16 (potassium channel tetramerization domain containing 16)
- GUCD1 (guanylyl cyclase domain containing 1)
- TRABD2B (TraB domain containing 2B)
- DSTN (destrin, actin depolymerizing factor)
- FSTL1 (follistatin like 1)
- ESPL1 (extra spindle pole bodies like 1, separase)
- EMILIN1 (elastin microfibril interfacer 1)
- LIPG (lipase G, endothelial type)
- ERRFI1 (ERBB receptor feedback inhibitor 1)
- NRIP2 (nuclear receptor interacting protein 2)
- ROR1 (ROR family WNT receptor 1)
- MOB2 (MOB kinase activator 2)
- LDB3 (LIM domain binding 3)
- DENND2B (DENN domain containing 2B)
- LMNA (lamin A/C)
- FZD5 (frizzled class receptor 5)
- ITGA8 (integrin subunit alpha 8)
- OR51E1 (olfactory receptor family 51 subfamily E member 1)
- IRAG1 (inositol 1,4,5-triphosphate receptor associated 1)
- PLIN4 (perilipin 4)
- BGN (biglycan)
- RASL11A (RAS like family 11 member A)
- ADAMTS15 (ADAM metallopeptidase with thrombospondin type 1 motif 15)
- MYOM1 (myomesin 1)
- COL18A1 (collagen type XVIII alpha 1 chain)
- AOC3 (amine oxidase copper containing 3)
- CRISPLD2 (cysteine rich secretory protein LCCL domain containing 2)
- SLC38A11 (solute carrier family 38 member 11)
- C1QTNF7 (C1q and TNF related 7)
- DNAH8 (dynein axonemal heavy chain 8)
- SUSD5 (sushi domain containing 5)
- ACCS (1-aminocyclopropane-1-carboxylate synthase homolog (inactive))
- SIX5 (SIX homeobox 5)
- SERPING1 (serpin family G member 1)
- BMP5 (bone morphogenetic protein 5)
- DOK6 (docking protein 6)
- MAP3K20 (mitogen-activated protein kinase kinase kinase 20)
- PARP8 (poly(ADP-ribose) polymerase family member 8)
- MUSTN1 (musculoskeletal, embryonic nuclear protein 1)
- CES5A (carboxylesterase 5A)
- P2RX1 (purinergic receptor P2X 1)
- ASB2 (ankyrin repeat and SOCS box containing 2)
- CARMN (cardiac mesoderm enhancer-associated non-coding RNA)
- MAP3K7CL (MAP3K7 C-terminal like)
- SH3PXD2A (SH3 and PX domains 2A)
- NAB1 (NGFI-A binding protein 1)
- ARHGEF7 (Rho guanine nucleotide exchange factor 7)
- RNU11 (RNA, U11 small nuclear)
- FBXL22 (F-box and leucine rich repeat protein 22)
- AMIGO2 (adhesion molecule with Ig like domain 2)
- ZBTB10 (zinc finger and BTB domain containing 10)
- TMEM231 (transmembrane protein 231)
